Screen: Cell-essential genes in SUIT-2
Species: Homo sapiens
Database: BioGRID ORCS
Description: To identify gene hits at an FDR < 0.05, ORCS estimated FDRs for the CERES Avana dataset using customized gold-standard positive and negative sets of genes. The custom positive set included genes essential in at least 90% of cell lines in both the CERES Avana dataset (PMID:29083409) and the 10 lines included in Bertomeu et al. (PMID:29038160). The custom negative set included genes essential in zero cell lines from one of the two datasets and in <=10% of the other dataset.
Cells: SUIT-2 (Pancreatic Cancer Cell Line)
Setup: Timecourse, 21 Days
Phenotype: cell proliferation
Library: Avana (CRISPRn, knockout, Cas9)
Format: Pool, negative selection
Genes scored: 17670
Analysis: CERES
Hit criterion: Score.2 (FDR) < 0.05
Study: Meyers RM (2017), PMID 29083409

Hits (1839):
BUB3, POLR2L, SARS1, TBC1D3C, RPL12, EEF2, RAN, AIRIM, PSMB6, PSMD7, YRDC, GINS2, TXNL4A, MYC, POLR1C, RPL37, PCNA, PSMA3, RACK1, DONSON, CHAF1B, WEE1, PRELID1, MMS22L, EIF2S1,
SRSF2, SNRNP200, RPL11, WDR43, DPAGT1, PSMB3, TAMM41, CDC45, PAFAH1B1, FARSB, VPS25, PSMB4, PLK1, PRPF19, PSMA6, RPS19, RPL4, POP5, KPNB1, RPL27, LSM2, RPS11, PFDN2, SNRPB, CDC123,
SS18L2, RPL23, KIF11, DAD1, ATP6V0C, FAU, POLR3A, SRSF7, NIP7, UTP4, COPB1, RRM2, POLR2J, CCT3, TRMT112, RFC3, POLR2I, MED30, DBR1, ATP6V1B2, POLE2, SPC24, DDB1, NUP43, RRM1,
RPS6, WDR82, SNAPC1, NEDD1, RNPC3, XRCC6, DNAJC17, RPS20, ATP6V1F, NCBP2, COPS6, RNGTT, CDC5L, RUVBL1, YARS1, RPS9, TBC1D3H, PHF5A, SFPQ, CDCA8, GINS1, WDR18, XPO1, DHX37, LUC7L3,
SNRPD1, EIF3G, RPP21, SMU1, TCP1, RPL8, POLR2A, PRPF8, CCT4, SRSF3, GEMIN5, HAUS1, KIF18A, TARS1, CHMP6, RUVBL2, POLR3K, RPL32, SAE1, UTP15, XAB2, DDX49, RFC2, PSMD14, SF3A2,
POLR2D, LRR1, RPL18, INTS3, RCC1, ELP5, PSMA1, SNRPA1, PPWD1, RPS29, CDC27, MASTL, COPG1, THAP1, SF3B5, RPL9, SF3A1, RPL7A, EXOSC8, PDCD2, SF3B4, SOD1, RBM8A, CIAO3, VARS1,
FBL, RBM25, POLR3H, DTYMK, CDK7, RPL10A, SUPT6H, SNRPE, AARS1, HNRNPK, YARS2, MED11, NUP93, CFAP298, SNRPF, ANKLE2, ETF1, ATP1A1, DHX33, XRN2, MCM5, DYNLRB1, SBDS, RPA2, PPP1R2,
PSMB5, SYS1, SAP30BP, LTO1, DYNC1H1, LONP1, EXOSC4, RPLP0, ATP6V1A, SCAP, TRRAP, NELFB, WDR75, PSMG4, RPAIN, RPLP2, CRNKL1, ALG2, HSPE1, EIF3A, VCP, H3C15, RPS16, WNK1, USP36,
ADSL, SF3B3, TRNT1, TRIAP1, INTS11, COPA, MED8, WDR74, PRPF31, CHMP2A, SF1, CRCP, NDC80, CDC7, ANAPC11, ORC6, HEATR1, URI1, MIS18A, SNAPC2, PAM16, RPL24, MAK16, TOP2A, EIF4A3,
MDN1, OSGEP, PELP1, EIF3B, NARS1, AFG2B, URB1, RPL3, ECT2, TUBB, RPS13, RSL24D1, CCND1, TSR1, EIF4A1, DDX56, GGPS1, CDC20, RPP40, SEC13, WDR7, DTL, DUT, RPS28, RPL18A,
GTF2B, DDX41, PDRG1, ESPL1, RPA1, PRPF38B, PRC1, ARMC7, SNRNP25, BRF2, PCBP2, NSF, LETM1, CHERP, MRPL57, VHL, SENP6, SNRPD2, DHDDS, PRMT1, SRBD1, PSMG1, PRPF38A, EMC3, KARS1,
ZMAT2, MTBP, DHX8, TAF6, HAUS5, PSMD6, SMG1, NUP85, PAK1IP1, NOP58, NOP56, TIMELESS, RRS1, RPL17, NCAPG, NOL10, SNAPC5, SAP18, RAE1, RPS15A, RPL27A, TAF1C, POLE, GRB2, MVK,
CDK1, PAXBP1, POLR1A, SBNO1, COPB2, SNRNP27, UBTF, TIMM10, NOP9, ATP2A2, YPEL5, CCT2, KTI12, SLC39A7, CNOT3, POLD3, ELL, CIAO1, RPL14, WDR5, RPL26, POLR2E, MTREX, POLR3B, PTPN23,
SDE2, TUBGCP2, LYRM4, QARS1, CLTC, RMP64, GUK1, POLR2C, SON, CPSF4, NOL7, CPSF1, RPS18, KRAS, BIRC5, RPS8, IMP3, NUS1, BCL2L1, RPL36, ATP6V0B, TRAPPC1, U2AF1, PSMA4, INTS9,
ARL2, PUF60, PSMC3, CSNK2B, SMC4, YJU2, CDK9, FBXO5, ZPR1, EBNA1BP2, EIF1AD, MRPL33, PSMA2, CIAO2B, MTOR, GTPBP4, SMC2, RSL1D1, ELP1, MARS2, RBM22, TBCB, RPAP1, RAD21, CLNS1A,
FEN1, PDCD11, RPS17, SNAPC3, UBL5, EIF3E, ISCU, SEH1L, YKT6, TUT1, POLR2B, MRTO4, KIF23, DDX47, FCF1, NOP16, MCM4, RRP12, NUP133, RABGGTA, ELOB, GNL2, WBP11, BUB1B, DNM2,
AURKB, PSMC5, TXN, CDC23, PWP2, CAPZB, NUDT21, RPS3A, THOC7, CENPW, TOMM22, EIF5, BOP1, RNMT, CTCF, PFDN6, ZNHIT2, RPS25, PSMA5, COG3, CDC16, NIFK, ESF1, SPOUT1, TINF2,
LSM3, DHPS, SF3B1, POLR2G, HSPA9, HNRNPC, U2AF2, PSMD4, PSMD3, NOL6, NAA15, EXOSC6, BRIX1, RPL7, POLD1, CINP, BYSL, CMPK1, IPO11, TFRC, MMS19, HARS2, GMPS, HYOU1, GPN3,
MCM2, UBA2, GSPT1, PSMG3, EMC7, TNPO3, RPN2, TMED7, MRPL10, ELP3, AK6, GTF3A, FMC1-LUC7L2, BUD31, PGD, SNU13, BUD23, RIOK1, SEC61A1, GRPEL1, CHEK1, DCTN6, SRSF1, TRAPPC3, HAUS4,
UFM1, PSMG2, ACTL6A, NACA, FOXL2, NEDD8, GTF2E1, EFTUD2, PMPCB, USP5, SNW1, NOC4L, CARS1, SNRNP35, GPN1, PCBP1, TTC27, INTS5, PRMT5, RPL19, RPS3, PRKRA, RPN1, MCM7, PFDN1,
NUP205, PSMA7, HSPA5, RPL15, WDHD1, RABGGTB, CCNA2, YJU2B, RPL5, RPL38, TAF5, TONSL, MVD, SLC7A6OS, PMF1, GTF2F2, PKMYT1, SUPV3L1, IPO13, HNRNPH1, FOXD4, NMD3, SNRNP70, GRWD1, DPH3,
LSM8, BRD4, NOL9, DCTN5, RPLP1, CHMP5, PPP1R8, RPS14, TBCC, CTDP1, MRPL21, SPC25, EIF2B2, UTP3, RPS24, MRPS23, EIF3I, HNF1B, EIF3M, POLR2K, PGS1, RIOK2, RBBP5, ST20-MTHFS, DDOST,
TICRR, SLU7, CWC22, NDE1, RAD51D, KRR1, NOC3L, SPCS3, GTF2A2, ZMAT5, TELO2, NOTCH2NLA, NUF2, DDX24, TANGO6, SRP14, SMN2, WARS1, RPL31, RPS12, PPP4C, EIF2B3, GPN2, H2BC11, MARS1,
EMC1, NUDT4, ARIH1, DHX15, IPO9, MAU2, INCENP, NVL, PSMC6, IARS1, PABPN1, ERH, CHAF1A, IARS2, RFT1, HSPD1, FNTB, MED18, ALDOA, MYBBP1A, POLR1F, NRF1, RGPD6, HNRNPU, UQCRFS1,
WDR12, DDX55, POLR1H, UTP20, LSM7, NFS1, MICOS10, ELP6, NCBP1, THOC3, TRAPPC5, NXF1, MRPL38, VPS41, SF3B2, PSMD13, RPAP2, SASS6, SHQ1, UBIAD1, INTS7, WDR55, NOP10, PPA1, SNF8,
CENPK, EIF3F, TOP3A, MAD2L2, SDHD, ECD, WDR24, PFN1, PPP1R15B, SNUPN, RPS27A, MAT2A, ALG1, RBBP6, PTPMT1, PHB1, SYMPK, CLP1, MNAT1, CNIH4, UFD1, GARS1, RPL23A, NAPA, EPRS1,
EIF3D, LSG1, AFG3L2, GINS4, AHCTF1, ILF3, CCNH, MCM3AP, DNAAF10, POLR3E, MFAP1, KRI1, SYF2, IMP4, POLR3D, AHCY, RPL35, POLR1B, UBE2M, ALG14, CDT1, CDK4, SUPT5H, PMPCA, SNRPG,
RACGAP1, DYNC1I2, GFER, KANSL3, RRN3, CMTR1, NSMCE3, RANGAP1, MRPL49, CDK11A, ALG11, RPSA, ANAPC4, EEF2KMT, COPE, SSRP1, GAPDH, EIF6, PRIM1, NPLOC4, THOC1, EIF3H, IK, ANKRD20A2P, TRAIP,
WDR77, CENPA, DMAP1, TBCA, ANAPC2, FAM86B1, COPS3, RBM28, CRKL, SCFD1, NOB1, CKAP5, H3C13, IMPDH2, GINS3, TPI1, RPS2, EP400, DDX54, ALYREF, MRGBP, RPE, PELO, BCLAF1, COPS5,
MRPL39, NHLRC2, VPS13D, SRSF11, GTF3C1, TTI1, PI4KA, UPF2, ZBTB11, RPA3, EWSR1, SRFBP1, ROMO1, HARS1, MED26, POLE3, ZNF830, MED9, TOMM40, UXS1, VMA22, COPS8, SRP54, BRF1, INTS4,
UROD, NOP2, SF3A3, POLR3F, RPL13, RPS15, PLRG1, BMS1, TRAPPC8, HINFP, COPZ1, EIF3CL, MED1, PLA2G10, PRPF6, NOM1, KCTD10, OIP5, CUL1, POLR2H, NELFA, PSMD1, PRPF4, UBE2N, PMVK,
CCDC86, PPP1R11, TSC22D2, EEF1A1, TUBG1, POLR2F, RABIF, HNRNPM, STRAP, ATP6V1G1, FXN, RTCB, TBCD, VIRMA, HEMK2, FIP1L1, SEM1, CENPN, RPL37A, POLR1E, NLE1, SACM1L, RBM17, CIAPIN1, TARS2,
MLST8, DNAJA3, PDCD6IP, NDOR1, CHCHD4, MED6, WDR3, NRDE2, ILF2, USP7, SSU72, UBR4, PDAP1, GLE1, EARS2, VPS4A, SART1, PABPC1, DCLRE1B, EXOSC7, HDAC3, TPT1, RBBP4, VPS18, PCF11,
CACTIN, ERCC2, MED22, MRPS11, HJURP, KRTAP5-7, PRELID3B, RPF1, DR1, TAF8, DDX42, CENATAC, ABCE1, SMC3, ZNF492, ESS2, NUDC, CEP43, CTU2, DNM1L, PSMD2, PPP1R10, SLC7A5, FARS2, RBM48,
NUP98, GMPPB, TERF2, ISY1, EXOSC10, FASN, CYC1, SNRPC, PYROXD1, SART3, DARS1, POU5F1B, AFG2A, CYCS, KIN, RRP15, NPIPA1, MIS18BP1, PIK3C3, RBBP8, PSMB2, NAT10, DDX11, ACTR2, RNPS1,
INTS6, KRABD5, PCID2, TSEN2, PSMC2, CHORDC1, SRP72, ATP5F1D, NUTF2, FDXR, COPS4, CDC40, HAMP, PPP2CA, TPR, PPAN, ACTR1A, RPP30, CHD4, NUP153, GPS1, CRLS1, ELAC2, IPO7, RRP1,
UBE2L3, MRPS6, MBTPS1, UBE2I, UBA5, DDX10, PNKP, TMX2, IFITM3, RMI1, DDX27, CDC42, URM1, TBL3, VPS37A, NSMCE1, TOE1, GEMIN4, TRAPPC4, CPSF2, GET1, METTL16, ACTR6, TRPM7, PKM,
USP8, CDCA5, GTF3C6, TMEM258, CHMP7, PFDN5, MRPS21, MIOS, PRPF3, GNPNAT1, SPDL1, CEBPZ, NUP88, MOCS3, MRPL4, ATF4, XRCC3, UTP18, GGTLC2, AKIRIN2, CHMP1A, EIF2B4, GNB1L, SETD1A, TTF2,
LSM6, PTCD3, DDX18, GTF2H4, C19orf53, IRS2, CDK2, NUP160, TUBGCP5, SLC25A3, RBM39, MCM3, COX7C, HMGCS1, AQP7, PSMD12, NOP14, UBA3, RAB10, ACO2, PSMC1, CCT5, INTS1, NHP2, SOD2,
SMG6, CCDC59, SNAPC4, PPAT, POLRMT, SRSF10, LSM4, EIF2B5, ZNHIT3, PDCD7, CDC37, EEF1G, ARCN1, OSTC, SRP68, PET117, PLK4, TUBGCP4, CPSF3, YBX1, AP2M1, CTPS1, COASY, SFSWAP, NAPG,
TSG101, XPO5, TICAM2, DBF4, TARDBP, SRP19, DENR, RPS5, TTI2, ELOA3BP, RBM14, PRRC2A, COX11, RUMY2, MED19, RARS2, DHFR, GTF2A1, GTF2H1, PPP6C, PHB2, MYH9, MEPCE, WDR83, AARS2,
TMED2, METTL14, GET3, BANP, NFYB, ATP6V1E1, MRPL16, HSP90B1, MRPL18, BORA, MRPL12, TSEN54, FLII, CPSF6, ARGLU1, PRPF40A, ATR, NAF1, NUP107, ANKRD11, NBAS, CHCHD1, CWF19L2, ZNG1B, GOLGA8K,
MCMBP, ADAT2, BCAR1, THG1L, RPL7L1, RPL17-C18orf32, METTL3, CCDC174, HSCB, MRPL53, MRPL27, SGO1, HYPK, NIPBL, SNRNP40, RBM19, PPARGC1B, SDHB, CUL2, PPIL4, UNC50, NPB, UPF1, CDIPT, SUPT16H,
KRTAP4-2, RAC3, KIF14, TBCE, ZC3H8, U2SURP, MRPS34, EEF1B2, SEC63, HAUS6, EIF4E, TIMM44, KAT8, MPHOSPH10, SARS2, SGF29, H2AC20, PTPA, RNF4, SPATA31A6, ZNF574, SRRM1, CIT, HMGA1, TRAPPC11,
OR4F4, TOMM20, VPS28, METAP2, DIS3, H2BC13, ACTR10, CSE1L, HMGCR, SEC61G, DRAP1, KLC2, MSTO1, BANF1, KATNB1, AP2S1, ATIC, CSTF3, TIMM13, PPP2R1A, CEP131, RPL6, RFC5, NFYC, CHMP4B,
PAGR1, GTF2H2C, NFKBIE, CFD, ATP5MF, RAD9A, TLN1, UBE2H, PHF12, TUBB8, NUBP1, SUGT1, PPP1R12A, VPS33A, EIF4G2, MRPL17, HLA-C, EXOSC2, EXOSC5, CHTF18, PTK2, LINC03124, TAF7, NRBP1, ZFP69B,
GCN1, TSPYL5, USPL1, RPS27, NDC1, NUP214, RBAK-RBAKDN, NBPF11, TERF1, DCTN3, GEMIN6, OLFML3, VMA12, SNIP1, PPP1R7, CXXC1, ITGAV, MRPL34, TSEN34, AQR, TPX2, PFAS, ORC1, NUBP2, ZC3H18,
YEATS4, AAMP, LRRC37A3, HAUS3, MRPS16, GOSR2, POLG2, SMG5, NAE1, ZNF407, OTOP1, CDC6, POLD2, PPP2R3C, POLA2, PSMB1, FPGS, ADAT3, ABCF1, CNN2, TMA16, CDAN1, SPNS1, ICE2, E4F1,
SIVA1, ACTR8, NUP155, LRPPRC, NDUFS5, ARF4, SETDB1, SPCS2, ATL2, RPS19BP1, NSL1, CTAGE9, TRMT5, ATP5F1B, PWP1, ZNF559, KLHL11, SLC35B1, LENG8, LCE1C, TAF10, NOLC1, DNAJC11, 729574, STT3B,
UFL1, NSA2, PDE4DIP, PES1, TADA3, CSH2, ATP5F1E, MRPL43, RPRD1B, TEX10, CHTF8, COG2, RAD51C, DDRGK1, PRKAR2A, PREB, UTP11, COG1, NAA20, NUP62, MTRNR2L8, TTC1, NAA50, COG4, ICE1,
FAM25G, POP7, CCT8, NDUFAF8, TAF5L, PSMB7, SKIC8, SMNDC1, RBM42, H2BC4, POP1, MYADM, PNPT1, VMP1, DOHH, NDUFA11, PPP1CA, NBPF3, MRPL55, EXOC2, PRORP, RBMXL1, CSTF1, PHAX, RHOA,
RPP14, SUGP1, H2AZ1, YY1, KCMF1, UMPS, PAF1, INTS8, ZBTB17, HSPE1-MOB4, MRPS22, SNRPD3, MRPL35, EFL1, MST1, POLR3C, PAICS, NISCH, UTP23, EIF4B, UQCRH, WTAP, SCD, MIS12, ANAPC1,
PPCDC, RPL28, PCSK9, ZNG1E, STX5, MRPL14, SERBP1, POTEG, MRPL15, SDF2L1, ATP6V1D, GSTT2B, RHOQ, PRKRIP1, DPPA5, XRCC5, AURKA, ICMT, TKT, LTV1, DNAJC8, QRSL1, KAT5, TIMCC, SRSF6,
NDUFB4, MTPAP, PGAM1, EAF1, MRPL32, CNOT1, DHX16, INTS15, IPO5, DDX1, PSPC1, SEC16A, TSLIG3B, CEP192, KRT8, SLC3A2, WDR48, TUSC2, COG6, ARGFX, GMNN, CCNL1, MRPL41, NUP54, CTNNBL1,
SDHA, LSM11, DDX19A, VRK1, CCT6A, ALG1L1P, MGAT1, ZCRB1, ZNF207, BUB1, STRN, URB2, THOC5, SNRNP48, NOC2L, ZNG1C, ZBTB35, UBAP1, ZNF442, GNL3, KIAA1143, MRPS24, GPATCH1, CFDP1, COG8,
VPS16, NCAPG2, GNAQ, EPC2, CCND3, EXOC3, RPS23, DOLK, SLC2A1, RAB7A, NUDCD3, TGS1, RPUSD4, FZD5, ATP5F1C, NDUFAB1, SRRM2, ATP5ME, GOLGA6L1, TFIP11, H2AC13, CENPP, PTCD1, ACTB, UQCRC2,
MYL3, HNRNPL, RPL41, ELP2, WDR26, SOX9, STIMATE-MUSTN1, PDPK1, TMED8, RRP7A, MCM6, DIPK1A, WDR70, LAMTOR4, SUMO2, INS, PSMC4, NOL8, TRA2B, RAD51, CPAMD8, MOG, MRPS14, VPS35, TEPSIN,
OR1J1, DET1, SHARPIN, GTF3C2, GFM1, MED7, AHCYL1, GALP, TUBGCP6, MRPS5, ANAPC5, OR2A4, TUBGCP3, TP53RK, PTCH2, KLF5, CTSF, RICTOR, ANKRD36, MSRB1, PTBP1, TFB2M, PPIL1, OGDH, LARS1,
PIK3CA, KDM8, SETD2, DDX23, MRPL54, CFAP20, PAXIP1, HSF1, CLK2, CNOT9, DDX20, SDHAF2, THAP12, SDHC, MAX, BARD1, NAA25, TADA1, GJA3, YAE1, MRPS18A, DDX21, MAFF, ABCB10, UBQLN4,
MRPS12, TCF7L2, EHMT1, ISCA2, THAP11, MRPS18B, SPDYE2, NCAPD3, SURF6, COPS2, TAF1B, SPRTN, DDX59, H2AC8, CPNE7, CDK6, ZNF816-ZNF321P, PSMD11, YEATS2, ORC3, UBE2J2, NXT1, SKA3, NOL11, EIF5A,
MED10, GADD45GIP1, RPTOR, SNAP23, PDCD6, PC, COG7, PFKFB4, SLC25A26, SIN3A, BAP1, DHX9, RPS7, CHKA, TMEM69, RCL1, TEKT2, PCNX3, JMJD6, ACTR1B, FBLIM1, RTTN, MED17, STON1-GTF2A1L, TBC1D3B,
CTR9, TIMM29, ACIN1, EPOP, UBE2D3, SKP2, CFLAR, C19orf25, P4HTM, POP4, IDI2, RTRAF, TOP1, SLC35E2A, PARS2, NMT1, TRAF2, UFSP2, GLRX5, PMM2, PTPN11, TCOF1, EIF1, TMEM240, GOLGA6B,
ABHD11, SOCS3, RCOR1, LARS2, AGAP6, NPEPPS, MRPL36, CCNB1, ZBTB7A, NELFE, KIF18B, XRN1, VARS2, DERL2, HIRA, VPS51, KRTAP4-7, UBC, HOXC10, NASP, EIF2B1, ATP5F1A, WDR25, TRIM49C, USP17L5,
RNF8, CENPH, DICER1, OR2T3, GATAD2A, CCDC12, KDM2A, COA7, NPIPB6, TFAM, SUCO, FAM133B, SF3B6, RPAP3, PRAMEF5, CEP85, UAP1, NDUFA8, CTNNB1, TIPRL, CNP, ANLN, INTS14, EXOSC1, SMARCB1,
KRTAP10-1, GGT1, UTP25, MRPL46, EMC2, SNRPB2, MRPL23, IER3, BUD13, MRPS28, UBA52, MRPS26, METAP1, BRMS1, KIFC2, CCAR1, GATC, RPIA, NOPCHAP1, MRPL40, TTC4, UNC45A, HSPA14, DDX46, LINC02875,
CENPT, KRT10, GFPT1, TOR2A, MED24, PSD4, GTF3C4, TMEM80, RPL34, KCNC4, USP19, PPIE, COX17, COX4I1, ZNF676, CCNK, C17orf58, PPIH, MRPS7, IBA57, FCGR1BP, NAPRT, NDUFS8, FOSL1, EXOSC3,
BDP1, ABCG1, BRCA1, UBR5, ZNF593, MTHFD1, E2F6, JUNB, YPEL1, SLC25A28, KANSL2, H1-4, MTG2, C6orf15, RPE65, RBM15, ATRIP, TEDC2, PCED1B, PRODH, NR2C2AP, SAP130, COX5A, TADA2B, DHRS3,
HSD17B12, SMPD1, RELA, CENPC, COX15, RNF40, FDPS, TSFM, PPP1CB, MED23, GTF3C5, ACOT12, PIAS1, ARL4D, ZFC3H1, SLC38A2, COX19, MANF, EMC4, GTF2E2, ACLY, SRRT, NFE2L3, SEPHS2, FARSA,
ZFP90, DNAJC9, CYP2A13, RXRA, MRPS9, SRCAP, ZNF696, PDCD5, TEAD3, LSM12, MRPL13, AGAP5, GAR1, NOL12, PTDSS1, SHOC2, NPAT, CCDC43, ZNF469, EXOC7, SCPEP1, DSCC1, ARPC4, FURIN, POC1A,
NDUFS2, IFT70A, SEPTIN9, BRK1, SSB, GEMIN7, SCNM1, LPA, TPP2, EDC4, INTS2, POLE4, RBM4, CD101, C9orf78, PLEC, OR7A10, HSD11B2, CPOX, VPS54, SINHCAF, MED4, DDX51, MIPEP, BCCIP,
SSH2, MED25, SMC5, PNN, PTMA, MT1H, ANKRD18A, MKRN1, EPN3, COQ2, EIF4G1, MAD2L1, KRTAP10-9, TMEM230, BCAS2, MTERF4, H2AC12, PSMD8, NCKAP1, ITGB7, PIGX, SLC25A10, CAD, H3-3A, LAMTOR2,
DPM2, GBF1, UGP2, BRPF1, H2BC18, TAF6L, HS6ST1, OR7D4, ATP6V1H, NSMCE4A, WIZ, ESPN, CADM4, INTS12, SLBP, PLEKHN1, BRCA2, RNASEH2C, TIMM22, ADSS2, POT1, OR2T5, RAB5C, STX18, DHFR2,
SMARCA5, LIMD1, KRTAP4-3, IGF1R, C4A, HNRNPCL1, RBM34, H2BC14, RRAGA, DRD5, CNOT2, CCDC30, DNM1, EXOSC9, SDAD1, DDX6, ARSA, LCMT1, DPY19L2, JAZF1, RINT1, ZMYND8, MLH1, C16orf95, NCOA4,
CASZ1, WDR46, GAK, AMD1, PAQR6, TUBA1C, SLC25A19, MRPL28, OR4F21, NCAPD2, DHODH, CA5A, MXRA7, FECH
